Increased/decreased drug resistance in hTERT-RPE1, Etoposide 100.0 nM
Homo sapiens, BioGRID ORCS

KO of genes with a negative Z-score confers sensitivity to drug, KO of genes with a positive Z-score confers resistance to drug

Cells: hTERT-RPE1 (Retinal Pigment Epithelium Cell Line)
Setup: Drug Exposure, 18 Days, Etoposide 100.0 nM
Phenotype: response to chemicals
Library: TKOv2 (CRISPRn, knockout, Cas9)
Format: Pool, positive and negative selection
Genes scored: 17349
Analysis: DrugZ
Hit criterion: Score.1 (Z-score) < -3.0 OR Score.1 (Z-score) > 6.0
Study: Olivieri M (2020), PMID 32649862

Hits (72):
- ZNF451 (zinc finger protein 451): Z-score -20.8
- ABCC1 (ATP binding cassette subfamily C member 1 (ABCC1 blood group)): Z-score -14.2
- AMBRA1 (autophagy and beclin 1 regulator 1): Z-score -11.4
- MCPH1 (microcephalin 1): Z-score -10.8
- TDP2 (tyrosyl-DNA phosphodiesterase 2): Z-score -10.2
- NHEJ1 (non-homologous end joining factor 1): Z-score -9.96
- LIG4 (DNA ligase 4): Z-score -9.52
- NBN (nibrin): Z-score -8.32
- H2AX (H2A.X variant histone): Z-score -7.79
- XRCC3 (X-ray repair cross complementing 3): Z-score -6.72
- SMAD4 (SMAD family member 4): Z-score -6.51
- CIP2A (cellular inhibitor of PP2A): Z-score -6.47
- RNASEH2B (ribonuclease H2 subunit B): Z-score -6.3
- ATM (ATM serine/threonine kinase): Z-score -5.96
- BRCA2 (BRCA2 DNA repair associated): Z-score -5.95
- TRAIP (TRAF interacting protein): Z-score -5.74
- DSCC1 (DNA replication and sister chromatid cohesion 1): Z-score -5.63
- RAD51B (RAD51 paralog B): Z-score -5.63
- MDC1 (mediator of DNA damage checkpoint 1): Z-score -5.48
- XRCC4 (X-ray repair cross complementing 4): Z-score -5.19
- DUT (deoxyuridine triphosphatase): Z-score -4.89
- RAD1 (RAD1 checkpoint DNA exonuclease): Z-score -4.81
- BMPR1A (bone morphogenetic protein receptor type 1A): Z-score -4.74
- FZR1 (fizzy and cell division cycle 20 related 1): Z-score -4.69
- CTDSPL2 (CTD small phosphatase like 2): Z-score -4.61
- CYREN (cell cycle regulator of NHEJ): Z-score -4.48
- CRAMP1 (cramped chromatin regulator 1): Z-score -4.4
- XRCC2 (X-ray repair cross complementing 2): Z-score -4.38
- TOP1 (DNA topoisomerase I): Z-score -4.19
- RNF168 (ring finger protein 168): Z-score -4.18
- SHLD2 (shieldin complex subunit 2): Z-score -4.08
- SPOP (speckle type BTB/POZ protein): Z-score -4.05
- ERCC6L2 (ERCC excision repair 6 like 2): Z-score -4.04
- SMARCB1 (SWI/SNF related BAF chromatin remodeling complex subunit B1): Z-score -3.96
- BRCA1 (BRCA1 DNA repair associated): Z-score -3.93
- H1-2 (H1.2 linker histone, cluster member): Z-score -3.88
- ELOF1 (elongation factor 1): Z-score -3.87
- DCLRE1C (DNA cross-link repair 1C): Z-score -3.87
- PPM1G (protein phosphatase, Mg2+/Mn2+ dependent 1G): Z-score -3.8
- KDM8 (lysine demethylase 8 (putative)): Z-score -3.77
- SLC39A9 (solute carrier family 39 member 9): Z-score -3.77
- CBY1 (chibby 1, beta catenin antagonist): Z-score -3.75
- H1-5 (H1.5 linker histone, cluster member): Z-score -3.73
- PALB2 (partner and localizer of BRCA2): Z-score -3.72
- DDX11 (DEAD/H-box helicase 11): Z-score -3.72
- POLE3 (DNA polymerase epsilon 3, accessory subunit): Z-score -3.72
- UBE2C (ubiquitin conjugating enzyme E2 C): Z-score -3.67
- ATP8B1 (ATPase phospholipid transporting 8B1): Z-score -3.56
- SYCE1 (synaptonemal complex central element protein 1): Z-score -3.56
- ASIC3 (acid sensing ion channel subunit 3): Z-score -3.53
- NFRKB (nuclear factor related to kappaB binding protein): Z-score -3.52
- CDC37 (cell division cycle 37, HSP90 cochaperone): Z-score -3.39
- SHLD1 (shieldin complex subunit 1): Z-score -3.39
- SHLD3 (shieldin complex subunit 3): Z-score -3.37
- TMPRSS9 (transmembrane serine protease 9): Z-score -3.31
- RNASEH2A (ribonuclease H2 subunit A): Z-score -3.27
- CAB39 (calcium binding protein 39): Z-score -3.27
- TSPAN6 (tetraspanin 6): Z-score -3.26
- DBF4 (DBF4-CDC7 kinase regulatory subunit): Z-score -3.25
- AP2S1 (adaptor related protein complex 2 subunit sigma 1): Z-score -3.24
- ENC1 (ectodermal-neural cortex 1): Z-score -3.24
- CCDC47 (coiled-coil domain containing 47): Z-score -3.23
- CDCA2 (cell division cycle associated 2): Z-score -3.21
- RIF1 (replication timing regulatory factor 1): Z-score -3.18
- HUWE1 (HECT, UBA and WWE domain containing E3 ubiquitin protein ligase 1): Z-score -3.16
- MAD2L2 (mitotic arrest deficient 2 like 2): Z-score -3.14
- RAD54L2 (RAD54 like 2): Z-score -3.12
- RFLNA (refilin A): Z-score -3.08
- ZBTB17 (zinc finger and BTB domain containing 17): Z-score -3.06
- SMARCA4 (SWI/SNF related BAF chromatin remodeling complex subunit ATPase 4): Z-score -3.04
- URB2 (URB2 ribosome biogenesis homolog): Z-score -3.01
- KIF3B (kinesin family member 3B): Z-score -3.01
